# ATM KNOCKOUT MOUSE GSE23116 SAMPLE 1902

Organism: Mus musculus
Source: KEA3, kinase perturbations GEO library
Content: genes that change after a single kinase is perturbed (GEO study)

Genes (269):
Lncbate1, 4930415C11Rik, 4930434F21Rik, 4930448O17Rik, 4930525G20Rik, 4932443L11Rik, 5430430B14Rik, 6330415B21Rik, 9630041G16Rik, A230060L02Rik, AB041806, Abcb1a, Abcc9, Acadm, Ace2, Adamts15, Adgre1, AF251705, Afp, Agtr2, Ahsg, Aif1, Akap12, Angpt2, Apol7c,
Arhgap25, Bbox1, Bcl11b, Bcl2a1b, Bnc1, Brinp3, Btk, C030047K22Rik, C1qa, C1qb, C1qc, Cabp7, Casp1, Ccdc85a, Ccl12, Ccl3, Ccl4, Ccl6, Ccr5, Cd14, Cd300lf, Cd52, Cd53, Cd72, Cdh1,
Cdh5, Cdkn1c, Cilp, Clca1, Clca2, Cldn11, Clec1a, Clec4a2, Clec4d, Clec4n, Csf1r, Ctla2a, Ctla2b, Ctss, Cygb, Cyp4a12b, Cyp4b1, Cyp4f39, Des, Dlk1, Dmrt2, Dppa1, Dpt, Duoxa2, Dynap,
Ear10, Ebi3, Egfl6, Eif2s3y, Emx2, Eps8l3, Erv3, F3, Fam110c, Fcer1g, Fcgr1, Fcgr2b, Fcgr3, Fcgr4, Fcrl2, Fermt3, Fgl2, Fmo2, Folr2, Gatm, Gfra1, Gjb6, Gjc2, Gje1, Gm10266,
Gm5123, GM7111, Gm9895, Gpr75, Gpsm3, Grem2, Gzma, Haao, Hcls1, Heg1, Hk3, Hkdc1, Hoxc8, Hoxd1, Hoxd3os1, Hs3st4, Htra4, Igfbp6, Il10ra, Il31ra, Ina, Inpp5d, Irag2, Irf8, Irx1,
Irx2, Isx, Kcnh6, Kcnj8, Kera, Klf17, Krt20, Lancl3, Laptm5, Lcp1, Lcp2, Lgr6, Lhx8, Lilrb4a, LOC102632436, Lpl, Lpxn, Ly86, Lyl1, Lyz1, Lyz2, Lyzl4, Mapt, Mcpt2, Mgam,
Mixl1, Mmp13, Mpeg1, Mrc1, Ms4a4d, Ms4a6b, Ms4a6c, Ms4a6d, Ms4a7, Msln, Msr1, Mup3, Mup4, Mup5, Mup6, Mup8, Myo1f, Myo1g, Ncf2, Ncf4, Nckap1l, Npy1r, Ear1, Ear3, Nrros,
Ntn1, Nxpe5, Nxph1, Odam, Or5m3, Or14j3, Or6z1, Or2y16, Or10j27, Or9s23, Or5an9, Or1l8, Or52ab7, Or52ae7, Or52ae9, Or52b2, Or6c209, Olr1, Omt2b, P2ry10, Pcsk9, Pdc, Pf4, Pgm5, Pilrb1,
Pirb, Pla2g3, Pld4, Pmch, Ppp1r2-ps9, Prl7d1, Prl8a2, Ptgds, Pth, Ptn, Rac2, Reg3a, Reg3b, Reg3g, Ren2, Rgs1, Rnase2a, Rpl39l, Rpp25, S1pr4, Saa3, Sash3, Sectm1a, Selplg, Sema5a,
Septin1, Serpina1d, Serpind1, Sfrp1, Sfrp4, Slc13a4, Slc15a3, Mup1, Slc26a4, Slc47a1, Slc6a13, Slitrk1, Speer4b, Spink8, Stab1, Steap4, Stfa3, Syt13, Taar2, Tcf23, Tent5c, Tigd3, Tnfaip8l2, Tlr7, Tmeff2,
Tnf, Trdv2-2, Trem2, Tril, Trpc3, Twist2, Tyrobp, Ulbp1, Unc45b, Unc93a, Vav1, Vax2, Vmn1r80, Vtn, Wt1, Xdh, Zar1, Reg1, Zdbf2
